Organism: Homo sapiens
Source: Enrichr library Gene Perturbations from GEO
Set type: genes differentially expressed after knockdown, knockout, mutation or overexpression of the named gene
Resource: http://www.ncbi.nlm.nih.gov/geo/

Up-regulated or higher (280):
EIF6, SNRPA1, TMSB10, U2AF1, PSMA7, DKC1, IMP4, CMC2, STRA13, LRRC59, TCERG1, AIMP2, GTF3A, HNRNPD, KRT18, AARS1, STUB1, HSPA1A, BOLA2, IER2, POMP, ACTB, HSPA1B, TUBA1B, ACTR3,
SRRT, S100A10, EBP, GINS2, EIF3B, GCH1, PRDX4, FABP5, ADISSP, ALDOA, CCT2, HYOU1, C1QBP, CCT6A, SELENOW, TRAP1, MSMO1, SNRPD1, SRSF1, NDUFS6, SRPRB, PFKP, NUCLEOLIN, INSIG1, ETF1,
IRAK1, SCD, PFDN2, CYP51A1, TMEM147, PIP4K2C, MARS1, AMD1, MRPL12, CDK2AP1, IARS1, SARS1, EIF5, C11orf24, ARF4, GNG5, PTGES3, GRB2, SRM, GLRX2, CKB, SRSF7, PFN1, FLNA, RRM2,
EGR1, EGR3, EBNA1BP2, SFN, MCM7, DCTPP1, CYCS, TUBG1, DBI, CCT5, DDX39A, ANXA2, PGAM1, IDI1, CYC1, UBE2S, DENR, SLC52A2, MTCH2, KRT8, DDX5, LAD1, RPL10, DDIT4, COX5A,
CLTC, GLRX5, GINS1, DHCR24, ARPC2, ADRM1, TIMCC, UFD1, HPRT1, CCT3, LGALS3, PSMA4, HSPE1, POLR3K, ENO1, ARPC5L, RPS26, SNRPG, YARS1, RGS19, DEF8, PHLDA2, ODC1, ARPC1B, PSMA3,
KRT19, MTCH1, TUBA1C, HSPH1, TAX1BP3, PSMG1, ATP1B3, CYBA, ASNS, MARCKSL1, TARS1, SLC3A2, CD63, WDR1, PNP, GARS1, BZW1, CDK4, G6PD, SET, CYB561, RAB5IF, MRPL3, JPT1, TPI1,
EMC8, CACYBP, MAPK6, JTB, CDKN1A, SRP19, NME1, CORO1C, PPP1R14B, BMP7, LPCAT1, POLD2, SEH1L, HMGCS1, TFF1, C11ORF48, MRM2, CFL1, HSPD1, MCM2, KARS1, FKBP4, TOMM40, HSPA8, UBE2M,
CLDN7, FDFT1, TRIB3, DYNLL1, DNAJA1, NHP2, EDF1, HSPA5, SLC2A4RG, BZW2, ATF4, EIF4A1, MANF, DNAJA3, GTPBP4, NDUFAB1, AGR2, NME1-NME2, MYL12A, NXT1, SNRPF, ENOPH1, PCNA, PRMT1, TMSB4X,
POTEKP, PPIF, LDHA, EMG1, CSRP1, PUF60, SYNGR2, PTRH2, ACTG1, CEBPB, ORC6, XPOT, SERF2, WARS1, NOL11, ESYT1, MCM10, PA2G4, POP7, DDX21, COA4, EIF2S1, HNRNPAB, HMGB1, H2AZ1,
TUBB, ACTBP9, AHSA1, ACLY, SQLE, SEC61B, STIP1, RAB31, SERPINA3, UNG, NAA50, ELOVL6, TUBA1A, EEF1A2, SRSF2, SLIRP, NDUFAF4, PTDSS1, YIF1A, FDPS, TUBB6, TOR3A, ATP5MC3, PSMC5, CALM2,
TMA7, ACTN1, PSMD6, TNFRSF12A, RRS1, ABCE1, FAU, TUBB3, IMPDH1, GMNN, MAT2A, SRSF3, NOLC1, RAN, TUBB4B, IFRD2, FEN1, TOMM6, MYL12B, SLC7A5, RTN4, MGP, RPL35, DHCR7, HSP90AA1,
TIMM8B, CCT7, HSP90AB1, MCM6, TFRC

Down-regulated or lower (320):
ACAT1, ADIPOR2, ALCAM, ALDH9A1, AMIGO2, AMZ2, APEX1, APP, APPBP2, ARID5B, ARL6IP1, ARMCX1, ASPM, ATP5MC2, ATP6V1C1, ATP6V1G1, B2M, BAMBI, BCAS3, BCLAF1, BIRC2, BNIP3L, BTG1, C5orf15, C6orf62,
CAMLG, CANX, CAPRIN1, CAT, CCDC170, CCDC90B, CCNB2, CCNG1, CCNG2, CCNI, CD164, CD24, CD9, CDC50A, CDH1, CDIPT, CDKN1B, CDV3, CEP15, CERS2, CIRBP, CITED2, CKAP2, COL9A3, COMMD3,
COPB1, COX6C, CPNE3, CREG1, CSDE1, CST3, CTDSP2, DAZAP2, DCAF6, DCP2, DDOST, DDR1, DEPTOR, DHX40, DKK1, DLD, DNAJC1, DNAJC12, DSP, EAPP, EEF2, EFHD1, EFNA1, EIF1, EIF1B,
EIF2AK1, EIF2S3, EIF3E, EIF3F, EIF3H, EIF3L, EIF4A2, EIF4B, EMC2, ERBB3, ERP29, FBP1, FLNB, FOXA1, FOXO3, FRAT2, FTL, FXR1, GABARAPL2, GATA3, GDI2, GFRA1, GLUL, GNS, GOLPH3L,
GPD1L, GPER1, GRN, GSTM3, GSTZ1, GTF2IP1, GUSB, H2AC19, H2AC25, H2AC6, H2BC10, H2BC12, H2BC12L, H2BC21, H2BC5, H2BC6, H2BC7, H2BC8, H3C10, H3P6, H4C3, HBP1, HEATR6, HEBP1, HIGD2A,
HMGB2, HMMR, HNRNPA1L2, ID1, IGBP1, IGSF3, IMPDH2, IRS1, ISCU, ISOC1, ITM2B, JAK1, KCTD3, KDM3A, KDM5B, KIF20A, KLHDC2, KMT5B, KRCC1, KYNU, LAPTM4A, LETMD1, LINC00623, LITAF, LTA4H,
MAGED2, MAML1, MAP1LC3B, MAT2B, MATR3, MBTPS1, MCCC1, MCCC2, MED13, MIR1244-3, MKNK2, MKRN1, MLPH, MMADHC, MOAP1, MREG, MRPS33, MT1H, MT1HL1, MT1X, MT2A, MXI1, MYB, MYC, MYOF,
NAP1L1, NBR1, NCOA3, NCOA4, NDUFB5, NDUFS2, NDUFV2, NEK7, NONO, NOP53, NPC2, NPY1R, NR3C1, NRIP1, NUSAP1, OFD1, OSR2, PABPC1, PABPC3, PABPC4, PARP4, PBX1, PCMTD2, PDCD4, PDCD6IP,
PDHB, PDIA3, PFDN5, PIGP, PIGV, PIK3R3, PLEKHF2, PMP22, PMPCB, PNRC1, PNRC2, POLD4, POLR1D, PPIB, PPM1D, PPP3CA, PPT1, PRKAG1, PRKAR1A, PRR15L, PSAP, PSMD4, PSMG2, PTMAP5, PTPRK,
PUM2, QARS, R3HDM2, RAB13, RAB5B, RAB9A, RACGAP1, RAD21, RB1CC1, RBL2, RBM47, RBMX, RETSAT, RFX5, RHOB, RLIM, RMND1, RNF13, RNF139, RPA3, RPL11, RPL12, RPL13A, RPL15, RPL3,
RPL4, RPLP0, RPLP1, RPS14P3, RPS27L, RPS6, RPS9, RSL24D1, SCUBE2, SDC4, SDCBP, SELENBP1, SELENOP, SERINC1, SERINC3, SH3BGRL, SH3YL1, SIDT1, SLC25A3, SLC35E2B, SLC38A1, SLC38A2, SLC39A6, SNHG32, SNX10,
SOD1, SOX3, SPAG7, STAG2, STOM, SUPT4H1, SUSD6, SYF2, SYPL1, TBC1D9, TCEAL1, TGIF1, TMBIM6, TMEM106B, TMEM59, TMT1A, TOB1, TOMM7, TOP2A, TPBG, TPX2, TRIM37, TRMT5, TRPS1, TSC22D1,
TSG101, TSPAN31, TSPYL1, TUG1, TXNIP, UBE2C, UBE4A, UBL3, UFC1, VPS28, WAC, WASHC3, WIPI2, YPEL5, ZC3H4, ZDHHC7, ZFP36L2, ZHX2, ZMYND11, ZNF217

Gene set: IGF1 OE human GSE7561 sample 567
Study: GSE7561
